Organism: Homo sapiens
Source: Enrichr library LINCS L1000 Chem Pert
Set type: genes differentially expressed after treatment with a drug or compound
Resource: https://clue.io/

Up-regulated or higher (17):
IL16, TAPBPL, HAVCR1, NPR2, ADA, PPP1CA, MEAK7, ESR1, MPP3, PPFIBP2, DTNA, ZWINT, MARS1, ATP2A3, GABPB1, CAPRIN1, PPIA

Down-regulated or lower (18):
- ADM (adrenomedullin)
- CACNB1 (calcium voltage-gated channel auxiliary subunit beta 1)
- CAMK2A (calcium/calmodulin dependent protein kinase II alpha)
- CASP3 (caspase 3)
- CCDC40 (coiled-coil domain 40 molecular ruler complex subunit)
- CHRNG (cholinergic receptor nicotinic gamma subunit)
- COBLL1 (cordon-bleu WH2 repeat protein like 1)
- DCAF6 (DDB1 and CUL4 associated factor 6)
- DCPS (decapping enzyme, scavenger)
- DPYD (dihydropyrimidine dehydrogenase)
- DSCR4 (Down syndrome critical region 4)
- ENPP1 (ectonucleotide pyrophosphatase/phosphodiesterase 1)
- GDPD5 (glycerophosphodiester phosphodiesterase domain containing 5)
- HADHA (hydroxyacyl-CoA dehydrogenase trifunctional multienzyme complex subunit alpha)
- MELK (maternal embryonic leucine zipper kinase)
- PUM2 (pumilio RNA binding family member 2)
- PVRIG (PVR related immunoglobulin domain containing)
- RXYLT1 (ribitol xylosyltransferase 1)

Gene set: CPC019 MCF7 24H-BRD-K88278225-10.0
